Gene set: Flutamide
Species: Homo sapiens
Database: Enrichr library LINCS L1000 Chem Pert Consensus Sigs
Set type: genes differentially expressed after treatment with a drug or compound
Resource: https://maayanlab.cloud/sigcom-lincs/#/Download

Up-regulated or higher (247):
MYL9, MPRIP, AGO2, MFAP5, ANPEP, KRT19, ARHGDIB, SNX7, SAC3D1, NNMT, TMEM204, CTSZ, MT1M, AMIGO2, RUVBL1, GNAI1, MRPL58, DBN1, DPY19L4, VPS51, C1QA, PUF60, MYO1B, HAND1, SFPQ,
PLAAT3, GRAMD2B, GNG11, NOP16, RTN2, RAD21, AREG, LAMB1, POLG2, DLC1, OLFML3, SLC25A32, TSPAN13, LSM5, TNNT1, HOXC6, FUT1, RFTN1, ZBED2, KRT18, ACSL5, FXYD5, RAPGEF5, CCND3, EREG,
RPL39L, ZBTB20, SLC38A1, NOLC1, FKBP5, TXNDC9, IRX5, CA12, SRM, ARHGAP29, ELAC2, WTAP, ERG, LGALS3BP, TIMM9, LTBP2, ALG5, ST6GALNAC5, NR2F6, MMP2, ZNF544, MTDH, GTPBP8, PHACTR2, SLC52A2,
DCPH1, TOP2B, P2RX5, ZNF587, CXCL12, CCT6A, IGFBP2, C7, HGF, JADE2, CCN1, RBP1, DCTPP1, BAZ1A, UGCG, EIF1AX, MT1E, MAB21L2, MRPL13, TENT4A, TRIP13, ZBTB18, HAUS3, CCN2, JAM3,
CSK, TSPAN5, ESR1, TRAM1, MRPL15, FST, FASTKD3, SLC25A24, MOB4, KPNA2, DNAJC12, LYPLA1, NXN, MXRA5, MGLL, BICC1, EFEMP1, CXCL9, CDC20, NETO2, ASS1, IGFBP4, PLEKHF2, SLIT2, SLC20A1,
NPTX2, RARRES2, CALD1, PRPS2, TMEM243, PUDP, CD200, EEF1E1, PNO1, EIF5A, GRINA, THAP12, COLEC11, AASDHPPT, COL8A1, GOLT1B, METTL5, KCNS3, TSPYL5, ATP2A3, TSR1, PTGER3, GZMK, ZNF652, CPT1A,
ADIRF, THBS1, SGCE, TGFB1, PPP1R14B, MAB21L1, CDK1, CYC1, MDFIC, PLS1, MRPL12, PRRG1, AXL, HSD17B2, TSPAN12, OSBPL10, TGFBR2, SPINK1, TFPI2, PTGIS, FKBP10, E2F3, CRYZ, GLS, EMP2,
KRT7, CDH11, MCUB, VPS28, DKK1, MAD2L1, ALCAM, GAL, LMNB1, PEG10, C1QBP, SFRP1, SPON1, ADGRF5, PFDN4, INHBB, SLC35D1, CNIH4, PLK1, TBC1D16, MPZL1, NFATC4, HOXC10, WWTR1, UPK1B,
ABCB1, ELK3, EXOSC4, DHRS2, BGN, SYT1, UCK2, NDUFAF4, ACAT1, MBP, ITGA4, FHL2, RBBP8, PTS, MET, MYC, PDGFRA, POLE2, FAP, RPIA, TMEM70, WASF1, TRIM14, OXTR, DDX21,
ELOC, TOP2A, SMURF2, BOP1, ABHD18, PRELID3B, GINS2, LY6E, CCNA2, KRT23, CXCL14, IL1R1, GUCY1A1, MXRA7, RDH14, FJX1, ADCY9, SMC1A, C1QB, CILP, CDH2, FABP5

Down-regulated or lower (242):
ABHD4, ACACA, ACSL3, ADM, AHCYL1, AKR1A1, AKR1B10, ALAD, ALDH3A1, ALDH6A1, ALDOC, ANG, AQP3, AQP9, ATF3, ATP1A2, ATP6V0E2, BAG3, BBOX1, BCL2A1, BHLHE40, BHLHE41, BLVRB, BMP4, BPHL,
BTG1, C5AR1, CALML5, CAPN3, CCNB1IP1, CD14, CD59, CD74, CD86, CD9, CDH1, CDK19, CDK5RAP3, CDKN1A, CEBPB, CES1, CETN2, CLCN3, CLEC2B, CLEC4A, COCH, COG7, COL15A1, COL7A1, COL9A3,
COPA, CRELD2, CSRP1, CST3, CSTB, CXCL3, CXCL5, CXCL8, CYP1B1, CYP51A1, DDIT3, DDIT4, DHCR7, DNAJB1, DNAJB2, DNAJB9, DRC9, EBP, EEF2, EFNB2, EIF1AY, ELP1, ENO2, ERAP2, ETNPPL,
FABP7, FADS1, FADS2, FAIM2, FCGR2C, FDPS, FGR, FN1, FOSL2, FOXC1, G6PD, GABARAPL1, GATM, GLA, GLUL, GPR65, GRIA2, HBP1, HERPUD1, HILPDA, HLA-A, HLA-B, HLA-DRB1, HMGCL, HMGCR,
HMGCS1, HMOX1, HOOK2, HSD17B4, HSD17B7, HSPA1A, HSPA5, HSPA6, IDH1, IDI1, IGF2BP3, IL1RN, INSIG1, IRS2, ITGAM, JAG1, JUN, KAZN, KCNN2, KDM3A, KDM5D, KIFAP3, KLF4, KRT17, KYNU,
LDLR, LGR5, LILRA2, LMO4, LRP4, LSS, LTF, MAF, MAFB, MAP1LC3B, MEF2C, MEIS1, MKNK2, MNS1, MORF4L2, MPPED2, MSMO1, MSRB2, MXI1, NAMPT, NCF2, NEU1, NFIL3, NKX3-1, NPC1,
NPC2, NPIPA1, NPL, NQO2, NRN1, NSDHL, ODAM, OLFM4, PACSIN2, PBXIP1, PDZK1IP1, PER3, PFKP, PGAM1, PGD, PI3, PIP5K1B, PIR, PKIG, PLEKHB1, PLPP3, PPP1R15A, PRDX1, PRUNE2, PSAP,
RBM47, RCBTB2, RGS20, RHOB, RNF167, RPS4Y1, RRP12, S100A10, S100A12, S100A7, S100A9, SALL1, SCD, SERINC5, SERPINA3, SERPINB2, SH3BGRL, SLC22A4, SLC27A3, SLC2A1, SLC2A3, SLC47A1, SLC6A8, SLC7A7, SLPI,
SORBS1, SOX9, SPARC, SPARCL1, SPP1, SQLE, SQSTM1, ST13, SVIL, TARBP1, TCEAL2, TCN1, TJP2, TKT, TKTL1, TLE1, TM7SF2, TMBIM6, TMC5, TMEM255A, TMEM45A, TNFAIP2, TNFSF10, TPP1, TRAPPC3,
TREM1, TRIM16, TSPAN8, TUBA1A, TUBB2A, TXNL4B, UCHL1, UFC1, USP18, VEGFA, VLDLR, WDR45B, WFDC2, WLS, ZFYVE26, ZIC1, ZNF750
